Organism: Homo sapiens
Source: KnockTF
Method: differential expression after knockdown or knockout of a transcription factor or cofactor; direction is not given

Most changed genes, in the source's order (500):
DNAI4, COL10A1, PRKX, TRIM7, RSPH10B2, TSPOAP1, RASGRP1, PTPRE, RAB27B, VSTM2L, SLC38A8, GABBR2, EMB, LCN8, SCN5A, GNAT2, ATP13A4, WDR93, SAMSN1, GPR156, AQP12B, MAP4K1, TMCC3, GRIN1, ALOX5,
NRXN3, MYOZ3, LOC100132215, MAGEA2, LRRC70, FA2H, SCHIP1, CCDC144A, HLA-DOB, ZDHHC19, MGAM, FRMD1, DOK7, LOC100132077, HOXB7, NKX3-2, MAP6D1, C1QL1, HYDIN, TRIM72, HEATR4, TNFSF15, NPR3, TMEM132B, KCNE4,
TIAM1, DAND5, SSC5D, SAMD11, LRRK2, PCDH19, SLC4A4, FCRLA, DNAI3, EPHB3, RTN4RL1, FPR3, HLA-DOA, DPEP2, FAM66C, TNFRSF6B, CCL26, RGS11, KRTAP1-1, TGFB2, GLRB, TPTE2, FGD2, FRG2, CD274,
KRTAP1-5, RBM11, SLC22A8, CPM, NID2, EPSTI1, TSPAN32, GLI1, TMEM86A, H19, CXCR2, CD72, HLA-DPA1, ST8SIA5, FABP6, SCN4A, GP6, NRXN2, ADAMTS16, ACE, LGI3, GBX2, NPTX1, RAB40A, CYP7B1,
ABO, TMPRSS7, S1PR5, FOXD2, FHL1, CNGA1, KCNH3, SLC4A8, SHD, RADIL, TSGA10IP, EML5, CSF1R, OBSCN, MAG, PCP2, CAPNS2, ARAP2, MOV10L1, KCNH4, SPTBN4, CES4A, PAG1, IFI27, FBXO15,
PTPRO, SERINC4, FBN3, FAM174B, PI3, KAAG1, FSTL5, MACROD2, LOC730668, CALY, OAS2, DUOXA2, LINGO1, MRPL30, ACCS, DNASE1L3, ANOS1, FERMT3, KCNAB1, CHST11, ATP8B5P, VMO1, C2CD4C, LOC401127, TNF,
MAPK15, RANBP17, EGLN3, RFPL3S, FFAR2, FGFBP2, NOD2, ACOT6, IFIT2, SLC22A16, APC2, C11orf86, IFI44L, MFSD2A, LRGUK, RASGRP3, STC1, SAMD14, CCNB3, KDM4C, PFKFB3, LOXL1, GABRA3, TNFRSF1B, PYGM,
IGSF9B, PLCB4, DPYSL3, DACH2, PLVAP, PELI2, P4HA3, NCKAP5, CD300LB, CSMD1, LRRC26, KLHL32, OR6B1, PECAM1, FLJ42393, HOXC6, PTGER1, CSPG5, NCAM1, RSAD2, MATN2, CCDC70, ZFYVE28, SLAMF9, DCST2,
RANBP3L, ARL14, NCALD, SLC16A12, GPR162, SERF1A, ADCY3, KRT31, CHRNB2, NTS, SNORA71A, CDC42EP5, IFI44, SYTL4, GADD45G, ADAMTS9, ANKRD37, CSF3, KCNK7, APOD, KRT37, RFTN1, NRG1, PEDS1-UBE2V1, MSH4,
PTGS1, HRH3, IL10RA, CHRNB4, SNX19, HEY2, PLCB2, DISP2, GSDMA, CDK5R2, GARIN2, HSPA6, ZSCAN5B, SAMD5, CCDC116, TUBA8, PPP1R1A, HSPB6, LOC100288570, OR52N4, KLHDC1, ZNF385D, ENTREP1, EGR4, LEFTY2,
SOX2, SPNS3, IQCH, SEC14L4, NPL, LGR6, RAB33A, IL10, CAPN11, JPH2, RAD9B, CLSTN2, DCDC1, B3GNT5, CIMIP6, ADH1B, GCGR, RPL13AP20, ADH1C, FBP1, PLAC8L1, GPC5, ATP4A, GRIP2, SPOCK1,
DRC2, CARD16, ARC, SCGB2A2, ETV1, OASL, SNAI3, GREB1L, KCNQ1, SH2D3C, ASPHD2, PDE5A, OLFML2A, UGT1A4, PCP4L1, NBPF15, TMPRSS5, BHLHE40, PLA2G4D, TULP2, COL12A1, SMTNL2, MAGEA8, LRRK1, MTMR8,
BACH2, TAS2R13, ITGB3, FPGT-TNNI3K, CD44, BARD1, DUOX2, SLC45A2, LGALS4, COMP, TFF1, AUTS2, ZNF804A, TNFRSF9, MMP10, CELA3B, PZP, AKNAD1, PAGE4, CA11, ANKRD24, VNN3P, ABHD1, CIMAP1C, CPA5,
EGFL7, CDK14, CDKN2B-AS1, ADRA1D, BACE2, NPPB, ABCA12, DBIL5P, SYN1, CNTN1, REEP1, MEF2C, GNAO1, TRIM9, SFRP1, ESRP1, LIM2, FOXN1, UST, TP53AIP1, XG, PACSIN1, KCNC1, EPB41L4A, CBFA2T3,
COL5A1, DMRTA2, VWDE, CER1, CACNA1B, CNDP1, ABCA9, GPR61, NRG2, CDC42EP3, COL6A3, HDX, DNAAF8, CA4, CD300C, CXCL11, CCDC8, HTRA3, PKHD1, KCND3, GAP43, SLFN12, HSPB7, LINC02880, FUT2,
NSUN7, NKPD1, MEIOC, PLCXD3, RP1L1, PNMA3, ZBTB7C, KCNQ5, NKAIN2, MAGEA6, MAP3K5, ZNF534, HLA-G, LOC100128164, DNM1P35, MSMB, PCDHGB5, CA9, TMC8, IFI6, VWF, ANGPTL4, TMEM92, RPGRIP1, TEKT2,
LOC100133920, LOC100294362, SCARNA13, CYP2C8, H4C4, ANKRD44, GLT1D1, CST1, CIITA, SPACDR, REPS2, ITGAX, DISP3, GAST, RAB25, LRRTM4, ODAD3, SYS1-DBNDD2, LRRC66, SLC8A2, FGF2, CTRB2, CAPN8, CD226, AQP3,
SEPTIN5, SRL, CXCL2, TLE2, FAM13A, PARP6, BIRC7, TG, SLC13A4, STOX2, GZMB, TMEM35A, LAIR1, MMP12, GYG2P1, EBI3, BRSK1, VNN2, CAMK2A, C22orf23, RNF180, IFIT1, UGT1A6, SLC12A3, PILRA,
RASAL1, FUT3, NME5, FAM41C, SLC1A3, TRPM6, PLEKHG1, TEX14, GPR55, RASSF6, DES, HCLS1, CYS1, RTL1, FBXL16, DDX60, ARHGAP8, GTF2IRD2B, PADI4, SYCP2, RNF183, ARHGAP45, MATK, MAP7, LMX1B,
PHKG1, OR1F1, LETM2, LINC03040, MPPED1, STON1, SCGB1D2, ABCG1, HIF3A, EREG, PCLO, IGLON5, SIPA1L2, MMP20, KIF26B, RAG1, STX19, SELENOV, APOC4, SLC15A3, HRCT1, TIE1, DOK3, DYSF, HOXA7

Perturbed factor: NFX1 (DataSet_04_034)
